Gene set: CPC007 A549 24H-BRD-K88198340-10.0
Species: Homo sapiens
Database: Enrichr library LINCS L1000 Chem Pert
Set type: genes differentially expressed after treatment with a drug or compound
Resource: https://clue.io/

Up-regulated or higher (84):
- ABCA4 (ATP binding cassette subfamily A member 4)
- ACTL7A (actin like 7A)
- ADAM20 (ADAM metallopeptidase domain 20)
- AFF1 (ALF transcription elongation factor 1)
- AGRN (agrin)
- ALDOC (aldolase, fructose-bisphosphate C)
- APBA1 (amyloid beta precursor protein binding family A member 1)
- APOE (apolipoprotein E)
- ARHGAP35 (Rho GTPase activating protein 35)
- ARHGEF9 (Cdc42 guanine nucleotide exchange factor 9)
- ARIH1 (ariadne RBR E3 ubiquitin protein ligase 1)
- ARL4A (ARF like GTPase 4A)
- ARL4C (ARF like GTPase 4C)
- ASIC2 (acid sensing ion channel subunit 2)
- ASMT (acetylserotonin O-methyltransferase)
- ATRX (ATRX chromatin remodeler)
- BAIAP2 (BAR/IMD domain containing adaptor protein 2)
- BCL7C (BAF chromatin remodeling complex subunit BCL7C)
- BCR (BCR activator of RhoGEF and GTPase)
- BMP10 (bone morphogenetic protein 10)
- C1orf35 (chromosome 1 open reading frame 35)
- CAPN10 (calpain 10)
- CCND2 (cyclin D2)
- CD3G (CD3 gamma subunit of T-cell receptor complex)
- CD4 (CD4 molecule)
- CDK10 (cyclin dependent kinase 10)
- CEP57 (centrosomal protein 57)
- CHD7 (chromodomain helicase DNA binding protein 7)
- CLN8 (CLN8 transmembrane ER and ERGIC protein)
- CPN2 (carboxypeptidase N subunit 2)
- CRISP1 (cysteine rich secretory protein 1)
- CTSS (cathepsin S)
- CYP3A43 (cytochrome P450 family 3 subfamily A member 43)
- DDB2 (damage specific DNA binding protein 2)
- DENR (density regulated re-initiation and release factor)
- DTL (denticleless E3 ubiquitin protein ligase adapter)
- ECEL1 (endothelin converting enzyme like 1)
- ENC1 (ectodermal-neural cortex 1)
- EPOR (erythropoietin receptor)
- FGF5 (fibroblast growth factor 5)
- FXR1 (FMR1 autosomal homolog 1)
- GATA3 (GATA binding protein 3)
- HEBP1 (heme binding protein 1)
- HEMK1 (HemK methyltransferase 1, mitochondrial release factors N(5)-glutamine)
- HLF (HLF transcription factor, PAR bZIP family member)
- HLTF (helicase like transcription factor)
- HRH3 (histamine receptor H3)
- HS2ST1 (heparan sulfate 2-O-sulfotransferase 1)
- HSPH1 (heat shock protein family H (Hsp110) member 1)
- IFNA10 (interferon alpha 10)
- JPT2 (Jupiter microtubule associated homolog 2)
- LMX1B (LIM homeobox transcription factor 1 beta)
- LOC145678
- MAGOHB (mago homolog B, exon junction complex subunit)
- MPC2 (mitochondrial pyruvate carrier 2)
- MTMR7 (myotubularin related protein 7)
- NPEPL1 (aminopeptidase like 1)
- ODR4 (odr-4 GPCR localization factor homolog)
- OXA1L (OXA1L mitochondrial inner membrane insertase)
- P4HA2 (prolyl 4-hydroxylase subunit alpha 2)
- PCK2 (phosphoenolpyruvate carboxykinase 2, mitochondrial)
- PCLAF (PCNA clamp associated factor)
- PKLR (pyruvate kinase L/R)
- PLXNA1 (plexin A1)
- PPIL2 (peptidylprolyl isomerase like 2)
- PPP1R14B (protein phosphatase 1 regulatory inhibitor subunit 14B)
- PTK2B (protein tyrosine kinase 2 beta)
- RAC2 (Rac family small GTPase 2)
- RAD50 (RAD50 double strand break repair protein)
- REEP4 (receptor accessory protein 4)
- RMC1 (regulator of MON1-CCZ1)
- RPA1 (replication protein A1)
- RPL18 (ribosomal protein L18)
- SH3BP5 (SH3 domain binding protein 5)
- SLC5A6 (solute carrier family 5 member 6)
- SOX11 (SRY-box transcription factor 11)
- SPINK2 (serine peptidase inhibitor Kazal type 2)
- STXBP1 (syntaxin binding protein 1)
- TAF1A (TATA-box binding protein associated factor, RNA polymerase I subunit A)
- TCERG1 (transcription elongation regulator 1)
- TSPOAP1 (TSPO associated protein 1)
- XBP1 (X-box binding protein 1)
- ZNF821 (zinc finger protein 821)
- ZNF83 (zinc finger protein 83)

Down-regulated or lower (43):
- ODAD2 (outer dynein arm docking complex subunit 2)
- ARMH3 (armadillo like helical domain containing 3)
- NMT1 (N-myristoyltransferase 1)
- GABRA4 (gamma-aminobutyric acid type A receptor subunit alpha4)
- WASHC3 (WASH complex subunit 3)
- HTR3A (5-hydroxytryptamine receptor 3A)
- KIF14 (kinesin family member 14)
- NRIP3 (nuclear receptor interacting protein 3)
- AK2 (adenylate kinase 2)
- KCND3 (potassium voltage-gated channel subfamily D member 3)
- B3GALT1 (beta-1,3-galactosyltransferase 1)
- BRF2 (BRF2 general transcription factor IIIB subunit)
- H3C8 (H3 clustered histone 8)
- CDC14B (cell division cycle 14B)
- IL13RA1 (interleukin 13 receptor subunit alpha 1)
- B4GALT3 (beta-1,4-galactosyltransferase 3)
- ALDH6A1 (aldehyde dehydrogenase 6 family member A1)
- YRDC (yrdC N6-threonylcarbamoyltransferase domain containing)
- ADAMTS7 (ADAM metallopeptidase with thrombospondin type 1 motif 7)
- DAPK3 (death associated protein kinase 3)
- DPT (dermatopontin)
- CTSL (cathepsin L)
- ATP2A2 (ATPase sarcoplasmic/endoplasmic reticulum Ca2+ transporting 2)
- PDE4DIP (phosphodiesterase 4D interacting protein)
- PGRMC1 (progesterone receptor membrane component 1)
- LAGE3 (L antigen family member 3)
- BAHCC1 (BAH domain and coiled-coil containing 1)
- GAPDH (glyceraldehyde-3-phosphate dehydrogenase)
- ADCY1 (adenylate cyclase 1)
- CLN5 (CLN5 lysosomal BMP synthase)
- GPRASP3 (G protein-coupled receptor associated sorting protein family member 3)
- CSGALNACT2 (chondroitin sulfate N-acetylgalactosaminyltransferase 2)
- ABHD2 (abhydrolase domain containing 2, acylglycerol lipase)
- LYRM1 (LYR motif containing 1)
- NOS3 (nitric oxide synthase 3)
- KCTD5 (potassium channel tetramerization domain containing 5)
- GOLGA1 (golgin A1)
- GNG5 (G protein subunit gamma 5)
- FUBP1 (far upstream element binding protein 1)
- CETN2 (centrin 2)
- WDR83OS (WD repeat domain 83 opposite strand)
- CLN3 (CLN3 lysosomal/endosomal transmembrane protein, battenin)
- DDX5 (DEAD-box helicase 5)
